Organism: Mus musculus
Source: Enrichr library RNAseq Automatic GEO Signatures Mouse
Set type: genes differentially expressed between conditions of a GEO RNA-seq study

Up-regulated or higher (250):
2810025M15Rik, Acap2, Adam11, Adgrg1, Adgrl1, Adgrv1, AI846148, Angptl3, Ankrd12, Ankrd13b, Anxa13, Ap3s1, Arhgap6, Arhgef25, Arrdc1, Atp10d, Atp6ap2, B3glct, Bahd1, Bambi, Bard1, BC055324, Bin1, Bnip2, Btg3,
Cacna1a, Ccdc69, CCL21C, Cd200l1, Cdc25a, Cdr2l, Celsr2, Cenph, Cenpk, Cenpl, Cep57, Cep83, Cfap20, Cfl2, Cggbp1, Chml, Clcc1, Cldn7, Cnrip1, Cpne2, Csnk2a2, Ctdspl, Cyb5r1, Cyp2c70, Dapk2,
Dcaf15, Dek, Dennd11, Dgke, Dipk2a, Dlat, Dlgap4, Dnaaf2, Dscc1, Dtl, Dtnbp1, Ebf4, Egflam, Entrep1, Epb41l5, Ephb6, Espn, Fam177a, Fam89b, Fbxl14, Fbxo17, Fbxo44, Fgfr3, Flt3l, Frrs1,
Gclc, Gemin6, Glt28d2, Gm10275, Gm38393, Gm6061, Gm6161, Gmnn, Gnb4, Gng11, Gpsm1, Gtf2ird1, H2az2, Hamp2, Hao2, Haus3, Hdac5, Hdac7, Hells, Hhex, Hspa2, Igf2, Il17ra, Il17re, Itgb1bp1,
Itgb6, Jag1, Jarid2, Kansl1l, Kcnq1, Kdg4, Kif12, Klf16, Kmt5a, Lama5, Lbr, Lcorl, Lipo2, Lpar2, Lrrc8e, Lsm10, Lsm11, Maoa, Gck, Mboat1, Mdk, Med4, Memo1, Mgat4b, Mif,
Mpzl1, Msantd3, Msh6, Mtfr2, Mtmr12, Myef2, Nav1, Nherf2, Nqo2, Nrn1, Nsd2, Odf2, Oga, Orai1, Pafah1b3, Palb2, Pals2, Pdlim7, Pdzk1ip1, Pgap4, Pgm2l1, Phf10, Phlpp2, Pias3, Piezo2,
Plcd3, Plekhf1, Plekhg5, Plekhh2, Pltp, Pold1, Ppp1r13b, Ppp2cb, Pradc1, Prr36, Pygo1, Qpct, Rab5a, Rai14, Rai2, Rala, Rap2a, Rasa2, Rbms2, Rflnb, Ripk1, Rnaseh2a, Rnf138, Rnf145, Rnf19b,
Rnf227, Rph3al, Rpl10a-ps1, Rpl26, Rpl30-ps10, Rpl35rt, Rpl7a, Rrm1, Rxylt1, Sacs, Scd1, Sema3c, Septin6, Serpina6, Serpine2, Sgpp2, Sgsm2, Slc12a2, Slc25a23, Slc2a4, Slc39a5, Slc3a1, Slit2, Smim1, Sms,
St6galnac2, Stard8, Stk36, Sult1c2, Sytl5, Tbc1d4, Tc2n, Tcf24, Tent5a, Tet1, Tfdp2, Tinf2, Tk1, Tmed2, Tmem131l, Tmem150a, Tmem171, Tmem50b, Tmtc3, Topbp1, Trim32, Trip10, Tspan17, Tspyl4, Ttl,
Txnrd3, Ugdh, Usp28, Usp30, Vegfb, Vwa7, Wdr91, Wnt9a, Xkr9, Xrcc1, Yaf2, Ybx1, Zbtb1, Zc3h14, Zdhhc1, Zdhhc20, Zfp28, Zfp354c, Zfp619, Zfp703, Zfp764, Zfp821, Zfp945, Zfp960, Zfyve19

Down-regulated or lower (250):
Aadat, Pxmp2, Rmdn3, Abat, Ptges2, Entpd5, Parp9, Gsr, Tbck, Slc6a16, Lonp2, B3galt1, Acsf3, Elovl5, Cpox, Apon, Plekha4, Ptgds, Sdr42e1, Pnpla7, C1rl, Cidec, Tln2, Ap4b1, Efna5,
Plin2, Rtn4ip1, Nit1, Cgref1, Acads, Fam219b, Adh6-ps1, Afg3l1, Dnlz, F9, Tefm, Nup210, Mmachc, Babam2, Pfas, Lamb3, Bpnt1, Arf4, Mpst, Mboat7, G3bp1, Trim56, Ndufaf3, Slc39a9, Tmem220,
Lipg, Agap2, Suox, 1810055G02Rik, Lman2, Pgm3, Ap1b1, Dync2i2, Hykk, Slc25a21, Elovl3, Adsl, Ap3s2, Tmem120a, Cald1, Pctp, Apoa4, Cfap54, Pnp, Kdelr1, Fmo1, Bdh1, Mfn2, Pum3, Ccnf,
Slco2b1, Rprd1b, Snap47, Nr1h3, Ddo, Wnt5b, Zfp593os, Rad23b, Dcxr, Fabp2, Farsb, Mtfr1l, Gorasp1, Shmt2, Pex11g, Nat9, Fbxw8, Pou2af2, Gatd1, Hacd3, Pex19, Arap1, Habp4, Def8, Tmem230,
Fbxl17, Kmo, Pja1, Pafah2, Agpat3, Decr2, Mccc2, Amacr, Cmah, Dtx3l, Slc6a12, Nudt12, Rexo2, Tex2, Lpgat1, Pla2g6, Wdr18, Acox1, Fads6, Aldh9a1, Dpys, Marchf2, Adck1, Smarca4, Baat,
Cox15, Stard5, Sack1h, Plod1, Prkdc, Ube2e2, Apmap, Rrp36, Lrg1, Adcy9, Ido2, Cpt1a, Sun2, Azin1, Bscl2, Gpt2, Cptp, C330018D20Rik, Ppp1r21, Tyw2, BC017158, Ppa1, Bhmt, Slc25a10, Snupn,
Chrna2, Necab1, Ece2, Lrrc59, Drc8, Rabl3, Csrp3, Creb3l3, Miga2, Cog4, Insig2, Lrrc24, Fam169b, Mtg1, Skp1, Grhpr, Glyctk, Tango2, Bphl, Susd4, Fbxo36, Gys2, Nt5dc1, Mug1, Ticam1,
Rbck1, Cyb5d2, Esr1, Diablo, Pigr, Tmem135, Dlst, Bhmt1b, Nbas, Ppdpf, Slc60a2a, Tmem62, Tspan31, Hc, Acad12, Mppe1, Cmbl, Pcx, Nudt1, Eif4ebp3, Inca1, Dars1, Rogdi, Tnfaip8l1, Thoc5,
Yif1a, Gopc, Flywch1, Rps4l, Dpp3, Dph6, Cimap1b, Ube4b, Cntnap1, Pex2, Gm6969, Etfdh, Fam47e, Mpzl2, Pid1, Invs, Cpsf4l, S100a10, Cradd, Scp2, Tbccd1, Fam107b, Plbd1, Fez2, Acss3,
Myh14, Hsd17b7, Tec, Agmat, Abcb8, Slc25a13, Ibtk, Cideb, Lgals8, Them7, Entpd6, Rbks, Vkorc1l1, Slc25a17, Atp9a, Hgs, Golt1a, Alg3, Cyp4a32, Thtpa, Tysnd1, Acadm, 6030458C11Rik, Bhmt2, Blmh

Gene set: Hepatic Mboat7 Leads Fibrosis GSE139992 1
Study: GSE139992
